Gene set: Azithromycin (hydrate)_NCI-H460
Species: Homo sapiens
Database: Harmonizome dataset Tahoe Therapeutics Tahoe 100M Perturbation Atlas
Description: Azithromycin (hydrate) perturbation in NCI-H460 cell line (Tahoe Therapeutics)
Set type: drug perturbation
Association: gene-drug perturbation associations by differential expression of gene following drug perturbation
Measurement: gene expression by RNA-seq

Increased expression (100):
PDLIM5, PM20D1, HSP90AA1, COL8A1, HSP90AB1, GRAMD1B, COL5A2, GDA, NAMPT, HSPD1, ESYT2, ZEB2, KYNU, SH3KBP1, EZR, RAB3B, CXCL8, DGKD, MFF, NEK7, CENPF, SLC39A8, IGFBP3, BNIP3, RPS6,
RPS2, DCBLD2, CD109, VMP1, BZW1, KTN1, MSN, ELL2, TXNRD1, TNFAIP3, RGS2, SPTBN1, MYOF, RASSF8, RNF19A, RPS12, WWTR1, PRRC2C, ITPRID2, TOP2A, EPB41L3, TMX4, MKI67, PITPNC1, ZBTB38,
CLU, BCAR3, SET, PLEKHA5, LAMC1, NUCKS1, TGFBR1, ITGA2, FMNL2, NFAT5, ERRFI1, INHBA, SLC7A2, FNDC3A, GOLGA4, HNRNPA1, ENO1, TXNIP, NPM1, SLF1, ARHGAP29, TPM3, MAP7, GPAT3, IFIT3,
SLC2A3, CTNNA1, NTN4, LRRFIP1, BDNF, NFX1, CCDC68, RTN4, NRG1, CSNK1A1, OXSR1, NT5C2, BMERB1, DISP1, EIF4B, P3H2, FTH1, AGFG1, CYP1B1, YWHAE, PDIA3, GPRIN3, PCBP2, ESM1, DNAJC5

Decreased expression (100):
- PDE3A (phosphodiesterase 3A)
- PDE4D (phosphodiesterase 4D)
- PDE10A (phosphodiesterase 10A)
- CD55 (CD55 molecule (Cromer blood group))
- CDH13 (cadherin 13)
- NALF1 (NALCN channel auxiliary factor 1)
- PLCB1 (phospholipase C beta 1)
- AGAP1 (ArfGAP with GTPase domain, ankyrin repeat and PH domain 1)
- HSPA5 (heat shock protein family A (Hsp70) member 5)
- ADGRD1 (adhesion G protein-coupled receptor D1)
- TMSB10 (thymosin beta 10)
- SMYD3 (SET and MYND domain containing 3)
- SPOCK1 (SPARC (osteonectin), cwcv and kazal like domains proteoglycan 1)
- DPP10 (dipeptidyl peptidase like 10)
- RBMS3 (RNA binding motif single stranded interacting protein 3)
- AUTS2 (activator of transcription and developmental regulator AUTS2)
- PCBP3 (poly(rC) binding protein 3)
- MAML3 (mastermind like transcriptional coactivator 3)
- RPS24 (ribosomal protein S24)
- EFNA5 (ephrin A5)
- TPT1 (tumor protein, translationally-controlled 1)
- NCKAP5 (NCK associated protein 5)
- MDM2 (MDM2 proto-oncogene)
- PTMA (prothymosin alpha)
- RPL35A (ribosomal protein L35a)
- WARS1 (tryptophanyl-tRNA synthetase 1)
- ADAMTS6 (ADAM metallopeptidase with thrombospondin type 1 motif 6)
- SMOC1 (SPARC related modular calcium binding 1)
- SLC38A2 (solute carrier family 38 member 2)
- SCD (stearoyl-CoA desaturase)
- FN1 (fibronectin 1)
- PSD3 (pleckstrin and Sec7 domain containing 3)
- CTNND2 (catenin delta 2)
- INTS6 (integrator complex subunit 6)
- VCL (vinculin)
- HLA-B (major histocompatibility complex, class I, B)
- PBX1 (PBX homeobox 1)
- PTPRM (protein tyrosine phosphatase receptor type M)
- SHANK2 (SH3 and multiple ankyrin repeat domains 2)
- ZC3HAV1 (zinc finger CCCH-type containing, antiviral 1)
- IMMP2L (inner mitochondrial membrane peptidase subunit 2)
- SOX6 (SRY-box transcription factor 6)
- RAD51B (RAD51 paralog B)
- DENND1A (DENN domain containing 1A)
- HDAC4 (histone deacetylase 4)
- TTC28 (tetratricopeptide repeat domain 28)
- SEMA3A (semaphorin 3A)
- HNRNPH1 (heterogeneous nuclear ribonucleoprotein H1)
- FNDC3B (fibronectin type III domain containing 3B)
- DHRSX (dehydrogenase/reductase X-linked)
- CACNA2D3 (calcium voltage-gated channel auxiliary subunit alpha2delta 3)
- GRB10 (growth factor receptor bound protein 10)
- IGF1R (insulin like growth factor 1 receptor)
- WSB1 (WD repeat and SOCS box containing 1)
- LIMCH1 (LIM and calponin homology domains 1)
- AEBP2 (AE binding protein 2)
- MARCHF1 (membrane associated ring-CH-type finger 1)
- THSD4 (thrombospondin type 1 domain containing 4)
- IARS1 (isoleucyl-tRNA synthetase 1)
- EXOC4 (exocyst complex component 4)
- NDRG1 (N-myc downstream regulated 1)
- FLNA (filamin A)
- LAMA5 (laminin subunit alpha 5)
- POLR2A (RNA polymerase II subunit A)
- RPL31 (ribosomal protein L31)
- PDE1C (phosphodiesterase 1C)
- NHS (NHS actin remodeling regulator)
- GLRX (glutaredoxin)
- PAPPA2 (pappalysin 2)
- TBC1D22A (TBC1 domain family member 22A)
- RTN1 (reticulon 1)
- BABAM2 (BRISC and BRCA1 A complex member 2)
- SOD2 (superoxide dismutase 2)
- DDX60 (DExD/H-box helicase 60)
- CADM2 (cell adhesion molecule 2)
- ACTG1 (actin gamma 1)
- CNOT1 (CCR4-NOT transcription complex subunit 1)
- SPDYA (speedy/RINGO cell cycle regulator family member A)
- CSGALNACT1 (chondroitin sulfate N-acetylgalactosaminyltransferase 1)
- SLCO1C1 (solute carrier organic anion transporter family member 1C1)
- TBXT (T-box transcription factor T)
- RPL34 (ribosomal protein L34)
- GPC6 (glypican 6)
- KCNMA1 (potassium calcium-activated channel subfamily M alpha 1)
- RPL13A (ribosomal protein L13a)
- RPS13 (ribosomal protein S13)
- GABRE (gamma-aminobutyric acid type A receptor subunit epsilon)
- SEMA3D (semaphorin 3D)
- NUFIP2 (nuclear FMR1 interacting protein 2)
- BCAS3 (BCAS3 microtubule associated cell migration factor)
- HDLBP (high density lipoprotein binding protein)
- P4HB (prolyl 4-hydroxylase subunit beta)
- AKT3 (AKT serine/threonine kinase 3)
- TRMT11 (tRNA methyltransferase 11)
- DLGAP1 (DLG associated protein 1)
- ZCCHC7 (zinc finger CCHC-type containing 7)
- FNIP1 (folliculin interacting protein 1)
- ADGRB3 (adhesion G protein-coupled receptor B3)
- HERPUD1 (homocysteine inducible ER protein with ubiquitin like domain 1)
- GOLGA3 (golgin A3)
